# Posaconazole_NCI-H1573

Organism: Homo sapiens
Source: Harmonizome dataset Tahoe Therapeutics Tahoe 100M Perturbation Atlas
Set type: drug perturbation
Association: gene-drug perturbation associations by differential expression of gene following drug perturbation
Measurement: gene expression by RNA-seq

Posaconazole perturbation in NCI-H1573 cell line (Tahoe Therapeutics)

Increased expression (100):
ERO1A, FAM13A, NDRG1, GAPDH, FNDC3B, LMO7, SCD, PHLDA1, FHIP1A, GSK3B, KMT2E, MCL1, PTPRM, ARRDC3, ASPH, MYOF, PABPC1, SEMA3C, FTH1, THSD4, SPAG9, TPD52, NAMPT, PTPN12, SOD2,
PTPRJ, LDHA, P4HA1, PDE8A, SREBF2, UBA6, TSC22D2, HSP90B1, RBPJ, MACF1, HMGCS1, PDE4D, SLTM, RICTOR, PCBP2, CYP24A1, ERRFI1, ADAM17, SMAD3, ROBO1, RNF145, RAB7A, HNRNPA1, ATP2B1, MYH9,
ADAM9, CCNL1, ANXA2, FDPS, AKAP13, KDM6A, TXNRD1, CSNK1A1, SMURF1, RUNX1, PDIA6, RAB6A, HELZ, CXCL8, CPE, DYRK1A, GRB10, GPRC5A, UVRAG, ELL2, SLC38A1, NFKBIA, SRRM2, KCMF1, ENO1,
NFKB1, YWHAZ, BAIAP2L1, SLMAP, JMJD1C, TMEM165, HSP90AB1, ATP13A3, CAPZA2, ANKRD37, NFAT5, PTMA, USP9X, HIVEP2, BNIP3L, MGAT4C, ITGB1, MSMO1, TOP1, SCEL, S100A10, BCAR3, HNRNPU, NCKAP1, RAB27B

Decreased expression (100):
- STAT1 (signal transducer and activator of transcription 1)
- TPT1 (tumor protein, translationally-controlled 1)
- OSMR (oncostatin M receptor)
- PARP14 (poly(ADP-ribose) polymerase family member 14)
- GM2A (ganglioside GM2 activator)
- AKR1C1 (aldo-keto reductase family 1 member C1)
- PTGS2 (prostaglandin-endoperoxide synthase 2)
- TMTC2 (transmembrane O-mannosyltransferase targeting cadherins 2)
- HLA-B (major histocompatibility complex, class I, B)
- CANX (calnexin)
- HDLBP (high density lipoprotein binding protein)
- TPTEP2-CSNK1E (TPTEP2-CSNK1E readthrough)
- EIF2AK2 (eukaryotic translation initiation factor 2 alpha kinase 2)
- LGALS12 (galectin 12)
- TBC1D22A (TBC1 domain family member 22A)
- AHNAK (AHNAK nucleoprotein)
- HSPA5 (heat shock protein family A (Hsp70) member 5)
- SP100 (SP100 nuclear body protein)
- RPS24 (ribosomal protein S24)
- RNF213 (ring finger protein 213)
- CEMIP (cell migration inducing hyaluronidase 1)
- TRIM56 (tripartite motif containing 56)
- MYL12A (myosin light chain 12A)
- DDX17 (DEAD-box helicase 17)
- SDC4 (syndecan 4)
- PMP22 (peripheral myelin protein 22)
- FAAH2 (fatty acid amide hydrolase 2)
- ARFGEF2 (ARF guanine nucleotide exchange factor 2)
- HM13 (histocompatibility minor 13)
- ANKRD10 (ankyrin repeat domain 10)
- ANKLE2 (ankyrin repeat and LEM domain containing 2)
- NR4A1 (nuclear receptor subfamily 4 group A member 1)
- ITFG1 (integrin alpha FG-GAP repeat containing 1)
- SENP5 (SUMO specific peptidase 5)
- RIGI (RNA sensor RIG-I)
- DDX5 (DEAD-box helicase 5)
- ADAR (adenosine deaminase RNA specific)
- SEC24D (SEC24 homolog D, COPII component)
- AGR2 (anterior gradient 2, protein disulphide isomerase family member)
- FAM110C (family with sequence similarity 110 member C)
- ZBTB20 (zinc finger and BTB domain containing 20)
- PPFIA1 (PPFI scaffold protein A1)
- SLC16A3 (solute carrier family 16 member 3)
- SMIM14 (small integral membrane protein 14)
- ITGA2 (integrin subunit alpha 2)
- STC1 (stanniocalcin 1)
- SCLT1 (sodium channel and clathrin linker 1)
- PATJ (PATJ crumbs cell polarity complex component)
- RALGAPA2 (Ral GTPase activating protein catalytic subunit alpha 2)
- EXT1 (exostosin glycosyltransferase 1)
- RNF169 (ring finger protein 169)
- PRELID2 (PRELI domain containing 2)
- ALG11 (ALG11 alpha-1,2-mannosyltransferase)
- RBBP6 (RB binding protein 6, ubiquitin ligase)
- FRMD4B (FERM domain containing 4B)
- PRKCE (protein kinase C epsilon)
- PLSCR1 (phospholipid scramblase 1)
- SMYD3 (SET and MYND domain containing 3)
- ARL6IP1 (ARL6 interacting reticulophagy regulator 1)
- MGST1 (microsomal glutathione S-transferase 1)
- AGO2 (argonaute RISC catalytic component 2)
- CDK12 (cyclin dependent kinase 12)
- NCOA7 (nuclear receptor coactivator 7)
- ANKHD1 (ankyrin repeat and KH domain containing 1)
- RSL1D1 (ribosomal L1 domain containing 1)
- STAT2 (signal transducer and activator of transcription 2)
- KIAA1328 (KIAA1328)
- IFIH1 (interferon induced with helicase C domain 1)
- HELZ2 (helicase with zinc finger 2)
- AGAP1 (ArfGAP with GTPase domain, ankyrin repeat and PH domain 1)
- CHMP1B (charged multivesicular body protein 1B)
- SLF2 (SMC5/6 complex localization factor 2)
- RPL38 (ribosomal protein L38)
- AP3B1 (adaptor related protein complex 3 subunit beta 1)
- COPB2 (coat protein complex I subunit beta 2)
- SPTSSA (serine palmitoyltransferase small subunit A)
- ABLIM1 (actin binding LIM protein 1)
- GOLGA3 (golgin A3)
- SHTN1 (shootin 1)
- GPC5 (glypican 5)
- ARCN1 (archain 1 coat protein complex I subunit delta)
- KIAA1217 (KIAA1217)
- TMEM263 (transmembrane protein 263)
- STAU1 (staufen double-stranded RNA binding protein 1)
- UGGT2 (UDP-glucose glycoprotein glucosyltransferase 2)
- OAS1 (2'-5'-oligoadenylate synthetase 1)
- VDAC1 (voltage dependent anion channel 1)
- CCND1 (cyclin D1)
- SEMA4B (semaphorin 4B)
- NCOA1 (nuclear receptor coactivator 1)
- PTPRD (protein tyrosine phosphatase receptor type D)
- RRBP1 (ribosome binding protein 1)
- BET1 (Bet1 golgi vesicular membrane trafficking protein)
- RAD21 (RAD21 cohesin complex component)
- KMT2A (lysine methyltransferase 2A)
- ARHGAP5 (Rho GTPase activating protein 5)
- OAS3 (2'-5'-oligoadenylate synthetase 3)
- FBXO22 (F-box protein 22)
- LAMA4 (laminin subunit alpha 4)
- MKNK2 (MAPK interacting serine/threonine kinase 2)
